# GSE193541 0 V 2 NIFURTIMOX HUMAN

Organism: Homo sapiens
Source: Enrichr library RummaGEO DrugPerturbations 2025
Set type: genes differentially expressed after treatment with a drug or compound
Resource: https://rummageo.com/

Up-regulated or higher (327):
GTPBP6 SCT AGPAT2 SLC25A39 NCOA5 TMED3 COTL1 WDR54 RPL29 BCAR1 BOP1 CIAPIN1 ZNF787 CBR1 GFER GTF2F1 RHOB BATF3 ZNF598 PPP1R37 IER2 MPDU1 METTL26 TIMM17B CCAR2
LSM2 RAD23A TACR1 RBM10 DDX54 SQSTM1 PAFAH1B3 NDUFV3 AKR7A2 MIIP ANAPC2 ZBTB45 OAZ1 PPP3CA TWIST2 POLR2J GRWD1 EGR1 GPNMB FAM241B COMMD9 NSDHL TRADD SEC13 STOML2
ZMYND19 BIRC5 HNRNPAB NPDC1 LCMT1 BCKDHA CLASRP OGFR PPP1CA AAMP STIP1 MCTP2 TACO1 REXO2 GFUS PHLDA3 DYNLL1 PYCR3 ID1 CCNE1 CEBPB FKRP HSPBP1 EXOC3 EMC4
TUBB4B CEBPA NUTF2 CENPV S100A3 CSK MRPS34 LOC102724023 MSRB1 FOXQ1 MISP NOP53 NUBP2 JPT1 GEMIN7 RNF187 GPRIN1 SLC25A6 ALG12 CDC42EP1 ADRM1 METRN SIGLEC1 CCL3L1 HNRNPA0
ARL4C NT5C BCAM AURKAIP1 EHD1 EGLN2 BCKDK DDX39A MTCH1 RNF40 CCDC86 POLR2L RPL3 TAB1 CCL7 ZNF414 RRP7A RNASE6 MAP1LC3A EIF5AL1 SRSF2 ADAMDEC1 ERVK3-1 CCDC137 ZWINT
TIGD5 HSPA1A ADORA3 DGCR6L PSMC3 SLX9 ERAL1 UQCRC1 SDHAF1 MS4A7 NSFL1C CIDEC GYPC VDAC2 FOS ATP6V0C MAP3K14 BCL3 MLPH PCIF1 DCTPP1 MRPL17 LAMTOR4 COPS7A CLCF1
CDK2AP2 LRRC8E DRAP1 CSNK2B MAD2L2 FAM174C RPSA THAP4 NPPC CHMP1A TK1 GET4 C1orf146 PEBP1 SLIRP OSGIN1 RANBP3L PTOV1 HLA-DRB3 MDH2 SRMS FABP5 VPS72 ACTC1 PLEKHF1
GNG5 FADD SGK1 RBM42 TIMM13 HRNR NTMT1 RPS19BP1 TRAP1 CCM2 LRPAP1 TPGS1 IL10RA THOC6 MACROD1 PKMYT1 TNFRSF1A SRRM3 CDC20 BCL7B ADM GSTK1 ZNF581 SCAMP3 ATOX1
NOSIP ANTKMT CIAO3 RPLP2 SYNGR2 OR51I2 ATP6V0B INF2 CORO1B DTYMK UBALD1 SLC5A6 EIF3G FARSA YDJC ZNF784 INTS5 PSMC4 MRPL58 RPLP1 POLR2I ALDH3A1 TKFC DPEP3 BRMS1L
CCDC92 VSIG4 NDUFS7 MRPL12 PHGDH ENTPD6 PTDSS2 TUBB6 OVCA2 CITED4 EVI2B BCAT2 ECH1 NSUN5 SSNA1 MRPS24 AURKB EPOP SMYD5 CDC37 MRPL41 TSLIG3C CPNE7 DGKZ ANGPTL4
TMX2 EDEM2 ATP13A2 PMF1-BGLAP NDUFB10 FCHO1 CDCA4 RRS1 TRIP6 CARD19 PSMB5 CENPX NT5C3B SAMD11 KXD1 SIGIRR DDX41 MAP3K11 NXT1 MRTO4 JUN SART1 TRNP1 EPS8L1 SRRM5
SNX15 EPB41L3 GADD45GIP1 PGAM4 TADA3 AQP9 AUP1 CD86 PTMA CCL4 C1QBP GADD45B RNASEH2A CKB TBL3 KLF10 GALK1 RABL6 TMEM121 PLPP2 ZNRF1 PES1 CD163 FAM3A LMNA
MYG1 PPIF RRP12 KIFC3 H1-10 NOC4L CACNA1S GPAA1 PHRF1 VPS28 RAB43 RELB DDRGK1 SNRPB LILRB2 NDUFA11 H2AX FAM20C RNFT2 MMAB SELENOO REEP4 PPP1R14B MRC1 EBNA1BP2
CCR5 MRPL24

Down-regulated or lower (167):
ABCC2, ABHD2, ACOD1, AKAP12, ARID5B, ATAD5, ATP4A, ATP7A, BICC1, BMAL2, BMPR1B, BOD1L1, BPTF, BRCC3, CAND1, CANX, CD109, CD164, CD46, CDC5L, CDKN1B, CLCN3, CLDN12, CNKSR2, COL12A1,
COL4A3, COPG2, CPEB4, CPSF2, CRNKL1, CSDE1, CUX2, DCAF16, DCBLD2, DHX36, DPP8, EHBP1, ELL2, ELOVL5, ENAH, EPB41, ESYT2, ETNK1, FAM161A, FAM20B, FBXL4, FGD6, FGL1, FMN1, FNDC3B,
FOSL2, FRRS1, GALNT15, GNAQ, GPAT3, GPC6, GTF2E1, HAUS6, HAVCR1, HBP1, HECTD1, HINT3, HIPK1, HMG20A, HNRNPR, HTN1, INSIG1, IPO7, IQGAP1, ITGAV, JAK1, JMJD1C, KPNB1, LARP4B, LEPROT,
LHX8, LRP6, MARCHF6, MED13, MFAP3, MMUT, MYH10, NAV2, NBR1, NCOA1, NCOA3, NCOA7, NRAS, NRCAM, NRP1, NUAK1, NUCKS1, NUDT4, NXT2, OGT, OSBP, OXSR1, PALM2AKAP2, PCDHGC5, PDE3A,
PDK4, PICALM, PIEZO2, PIK3AP1, PLS1, POF1B, PON2, PRKD3, PSME4, PTPRM, RB1, RBL1, RNF19A, RPL10L, RPRD1A, RPS6KA3, RTCA, RUMY2, SCN9A, SEC23A, SECISBP2, SEL1L3, SEMA3C, SEMA6D, SERINC3,
SF3B1, SH3D19, SIRT1, SLC30A6, SLC38A2, SLC7A11, SPAG9, SPOCK1, SPTBN1, SRPK2, STAT1, STPG4, SYNE1, TAOK1, TCIM, TEAD1, TIPARP, TMED7, TOP1, TP53INP1, TRIM44, TRIP12, UBASH3B, UBE4A, UGGT1,
UGGT2, UTP20, UTRN, VCAN, VIRMA, WAC, WDR26, XPR1, YPEL2, ZBTB11, ZC3H11A, ZKSCAN1, ZMYND11, ZNF112, ZNF507, ZNF532, ZNF606

Study: GSE193541
